Gene set: Imiquimod (maleate)_LS 180
Species: Homo sapiens
Database: Harmonizome dataset Tahoe Therapeutics Tahoe 100M Perturbation Atlas
Description: Imiquimod (maleate) perturbation in LS 180 cell line (Tahoe Therapeutics)
Set type: drug perturbation
Association: gene-drug perturbation associations by differential expression of gene following drug perturbation
Measurement: gene expression by RNA-seq

Increased expression (100):
RNF145, FAM13A, EREG, PPP2R2A, ERRFI1, RAB1A, TXNIP, UBA6, MDM2, MED13L, GPRC5A, ZNF292, COPA, WAC, TFG, ESYT2, CCNY, KDM6A, KMT2E, NUP58, RBPJ, RPL21, MUC6, NDRG1, GFPT1,
GARS1, SETD5, GOLGA4, PUM2, ARHGAP29, TNFRSF10B, TSC22D2, FNDC3B, RAB3GAP1, MGAT5, S100P, TRA2A, RAP1B, PSME4, USP3, RAB6A, CCNL1, HELZ, H2AC6, VEGFA, NAMPT, SEC31A, CHD1, FXR1, CDC73,
TNKS, ETNK1, DHX15, FTH1, BCLAF1, SUCO, NCKAP1, RREB1, MMAB, CNOT1, SLMAP, CD46, SRP54, AP3S1, MXI1, SEC24D, RPL3, KRT18, DDIT4, EPS8, FHIP1A, KDM5B, ERO1A, SPPL3, KCMF1,
WDR45B, RLF, PNISR, HACD2, ZFAND3, PRRC1, UBR2, UGCG, LMAN1, GPCPD1, YBX1, BHLHE40, PUM1, DERA, RNMT, LRRC1, IBTK, MXD1, MIER1, STRN3, CDC42SE2, PICALM, TPD52, ADAM9, ADAM17

Decreased expression (100):
PTMA, ATP1B1, SLC12A2, AHNAK, CD55, EEF2, TPT1, CEMIP, FAT1, ALCAM, RPS27A, MYO1E, TMSB10, NPSR1, UBC, NALF1, HSP90B1, ONECUT3, SPTBN1, ITGA6, GAPDH, CANX, GMDS, ACTG1, TPM4,
RPL23, PKM, AGAP1, PTPRK, PDE4D, ANTXR2, ASPH, S100A6, LOC112694756, ENO1, JUN, HSPD1, EPCAM, HSP90AA1, LOC102724023, FHIT, EZR, EXT1, ZBTB20, CD44, CALM1, ROCK2, SMYD3, GCC2, APP,
RPL35A, KLF5, GRIN2B, RPLP1, SOX4, PABPC1, PATJ, HSP90AB1, CCSER1, PCBP2, SCD, PDIA3, DIAPH2, CALR, EPHB2, CCND1, ERC2, ITPR2, ZFP36L2, PITPNC1, TRAPPC9, FOXP1, ARL6IP1, FAF1, MT2A,
PDIA4, ARID1B, BPTF, SOX9, RPS6, EIF4G3, TSC22D1, PARD3B, PIGR, IMMP2L, LMNA, ANK3, HNRNPU, BTG1, ZC3HAV1, ASH1L, FRMD5, POTEF, KIF5B, ACTN4, RPL34, MAML3, RNF213, PRG2, PARP4
